RP11-611E13.2-ASO_G0257815_AD_03-DEGs
Homo sapiens, Enrichr library FANTOM6 lncRNA KD DEGs

Set type: genes differentially expressed after knockdown, knockout, mutation or overexpression of the named gene
Resource: https://fantom.gsc.riken.jp/6/

Up-regulated or higher (29):
- ANKRD1 (ankyrin repeat domain 1)
- ATP13A3 (ATPase 13A3)
- BMAL2 (basic helix-loop-helix ARNT like 2)
- C1GALT1 (core 1 synthase, glycoprotein-N-acetylgalactosamine 3-beta-galactosyltransferase 1)
- CDYL2 (chromodomain Y like 2)
- CPNE7 (copine 7)
- CYFIP2 (cytoplasmic FMR1 interacting protein 2)
- FST (follistatin)
- IGFBP2 (insulin like growth factor binding protein 2)
- ITGA2 (integrin subunit alpha 2)
- KCTD12 (potassium channel tetramerization domain containing 12)
- L1CAM (L1 cell adhesion molecule)
- LOC401312 (uncharacterized LOC401312)
- LRP3 (LDL receptor related protein 3)
- MEST (mesoderm specific transcript)
- MIMS2 (mitochondrial inner membrane structural 2)
- NCEH1 (neutral cholesterol ester hydrolase 1)
- NCS1 (neuronal calcium sensor 1)
- ODC1 (ornithine decarboxylase 1)
- PRXL2A (peroxiredoxin like 2A)
- RASGRF2 (Ras protein specific guanine nucleotide releasing factor 2)
- SCRIB (scribble planar cell polarity protein)
- SH2D5 (SH2 domain containing 5)
- SLC25A4 (solute carrier family 25 member 4)
- SLC52A2 (solute carrier family 52 member 2)
- SNCA (synuclein alpha)
- STX3 (syntaxin 3)
- TXNDC5 (thioredoxin domain containing 5)
- WNT5B (Wnt family member 5B)

Down-regulated or lower (24):
ADAMTS9-AS2, BGN, COL15A1, CORIN, COXFA4L2, CPXM1, CRIP1, CUTALP, DHRS3, DIO2, FAIM2, FLJ12825, GAS7, GJD3, ISLR, KIAA1755, MFAP5, PODNL1, SERPING1, SLC6A9, SSC5D, TINAGL1, TMEM91, TRO
